Organism: Homo sapiens
Source: CM4AI KOLF21J CRISPRi Gene Perturbation Atlas, Harmonizome

Up-regulated genes (335):
PLIN4, SCNN1D, IHO1, ROM1, TNMD, PNLDC1, H4C12, PLAC1, ZNF471, GJB1, RANBP3L, EFCAB9, DPH1, ACTL10, ARIH1, FLACC1, CSNK2A3, EMCN, NIPAL4, NXPH4, ZNF732, SSC4D, DCAF4L1, PRB2, ITIH6,
PRSS22, EPHA5, BRICD5, GLUD2, SCARA5, KCNJ10, DESI2, PDHB, OR56A1, GTF3C3, TPTE2, SPDYE2B, DENND1C, IFT122, HECW1, KRT17, TMEM217, HTR1A, TOMM70, CEND1, PCDHGB1, ZMYND12, AOC3, NLRC4, CRYBG1,
TMPRSS12, SLC9B2, TMEM245, AZIN2, P2RX3, RLN1, SNX31, TRPV6, UPK1A, LRRTM2, BEST1, GGN, ADAM12, NTF4, GRAPL, IQSEC2, CCDC80, RGCC, SBF2, TBX15, GABRA4, HEATR1, RNF128, ATF7, CALCA,
B4GALNT1, DDN, APLN, GOLGA8R, SENP7, MRPL39, STK36, NFKB2, ADGRA1, BRINP2, CD1D, CCDC9B, HSD17B13, HOOK1, ZNF436, WASHC3, ZNF492, CNDP2, SEZ6, CDR2, MFAP4, PDE6C, APOH, TMEM41A, LAMB4,
BNC1, CAP2, STON2, RAI2, ABCC11, MAP6, ITGA10, TSNAXIP1, LRG1, SUV39H1, LOC114841035, ZNF233, MGAM, MS4A13, TSPAN16, INKA1, ZSCAN1, JAG2, PRRT4, SP100, CCDC78, VN1R1, SLC22A13, WNT4, CCDC17,
SHROOM1, PLPP1, FAM170A, CBR3, LPO, TRAF3IP3, TPSB2, SGCA, CFAP47, CACNA1A, IFI35, SYNPO2L, PON3, PCDHA4, SOAT2, TEKT5, CREBZF, GFRA3, RIBC1, COL25A1, SPINK4, MORN3, CADPS2, STMND1, DLK2,
ARGFX, C7orf78, FRMPD1, IL33, TRAM1L1, SPI1, MPO, DNAJC12, C7orf33, ATP10B, EMILIN1, VENTX, PTPRA, FCGR2A, SPDYE16, NLRP9, HLX, RAB33A, NME5, PLCD4, LOXL4, NGEF, OR13G1, SLC28A1, LMO2,
GALNT15, POTEI, GAL3ST4, LRRC10B, C1QL1, DAND5, AWAT1, CPLANE2, LIF, DYNLT4, NPIPA5, SH2D7, CLDN5, CMKLR1, INSR, PLA2G15, SCG3, PROK2, NFIX, ZBBX, C1orf87, PCDHA13, LRRC63, HYAL2, TM4SF19,
SYTL4, FOCAD, IL1A, MIF4GD, RPLP2, ANKRD7, CDH17, FBXO4, NUTM2F, AKR7L, CD86, CYP3A43, RNF32, ATG4C, LPL, ATXN7L1, ARC, CD1C, SNX7, STRIT1, LAMB3, RPL3L, TEX46, GLB1, ZCCHC12,
SCRG1, ATP2C1, IGFBP7, MYOCOS, ZFAT, NPNT, SPMIP7, BRD8, KRABD5, CCDC141, VWA5B1, LGALS2, AGAP1, IRX3, CYP4Z1, FZD1, CTRL, ARHGEF38, GPRC6A, DAO, TRIM47, SIAH3, CDC7, SLCO2B1, GPR22,
ASPA, TMED6, OTOGL, NFILZ, TMSB15C, PTGDS, SSH3, KASH5, C11orf87, AOC2, CD79A, NDUFA11, FITM2, GBP3, FOXL2, SERPINB3, NKTR, OTX2, CCDC92, GABRA2, PTPRB, LGR6, GAS2L3, UPF3A, ENTPD8,
FRS3, ITIH2, RP1, TBX20, IFI27L2, SNPH, MIGA1, TMEM88, SERPINA10, DEXI, SLC39A4, MMD2, RHOD, LRRC61, SPAG6, MYO1A, DUSP22, F5, STAR, TNNI1, NACA2, CLC, FOSL2, PPA1, SPAG4,
COL27A1, HMX1, LGALS9, CPHXL2, FBXO36, C20orf144, FER, GPSM2, ZCCHC18, SLC6A3, TMEM87B, PPBP, AP3B2, DLEC1, FPR1, CFAP119, OCEL1, EPHX4, IL12A, TASOR2, FAM216B, TMEM131L, ACADL, TAS2R19, CITED1,
ABCC9, PRSS21, CEP250, PDC, ATP1A1, HK3, ETNPPL, LTF, EBI3, SLC26A3

Silenced gene: ADGRL1
